Organism: Homo sapiens
Source: Harmonizome dataset LINCS L1000 CMAP CRISPR Knockout Consensus Signatures
Set type: gene perturbation
Association: gene-gene associations by differential expression of gene A following perturbation of gene B
Measurement: gene expression by L1000 assay

Increased expression (250):
IFI27, XIC, CXCL8, PLAT, S100P, IFI6, ISG15, LCN2, IFIT1, AOC1, MX1, IFI44L, GPX2, JAG1, SAT1, CXCL1, ANXA1, OAS2, LGALS3BP, MT1X, RELB, FCGBP, HSPA2, GPM6B, THBS1,
ISG20, HERC6, GPR137B, SLC12A2, IFITM1, PLAU, TNFSF10, GPRC5A, RNF167, TNFAIP3, H2AC6, DNAJB9, RSAD2, CFB, CALB1, H2BC5, CARMIL1, CNTN1, EIF5, MARCKS, IRF9, CDKN1A, ASAP2, MAP1LC3B, RARRES1,
IFI44, IFIT3, TPD52, ALDH1A3, BCL3, SNAI2, PI3, OAS3, PARP12, TUBB2A, SPATS2L, BIK, LAMC2, FXYD3, SMC1A, FABP5, TCN1, BAMBI, AREG, ITGB4, OAT, TRIB2, TKTL1, SLC30A1, PHLDA1,
ROBO1, PRNP, STAT1, MX2, OAS1, NMRK1, TPBG, CD9, IFIH1, FGF1, CCL20, FEZ1, CAST, MMD, HTRA1, EIF2S3, GADD45A, CXCL5, OASL, LAMB1, LITAF, IFIT2, MT2A, ABCG2, AGR2,
SAMD9, CEMIP, MT1HL1, CXCL3, MT1F, MT1H, TAPBP, KRT81, SFRP4, OLFM4, KLHL24, PRAME, CTSK, KLK10, HSD11B2, IL1R1, LAMA3, DHRS9, PTPRD, CNOT4, DNAJC6, EVI2A, RIGI, CTSS, SP100,
MXRA5, PLSCR1, DDX3X, IL6ST, ELF1, MT1G, MAFB, HSPH1, NT5E, XAF1, SERINC5, MSMB, SH3GLB1, RGCC, FABP1, RTP4, TGIF1, PLAUR, LXN, JUNB, AQP3, IFRD1, DDX11, INHBA, BRD2,
TIPARP, TGFA, MMP10, IRF1, BTG1, SRPX, IL1B, RIPK2, ZBTB10, SMAD3, UPP1, DAXX, THBS2, TNFRSF10B, CD74, RTCA, LPAR6, TRIM22, MBNL2, ITGA6, TMPRSS4, ENTPD1, MMP12, MT1E, IER5,
KRT14, KYNU, ARHGEF3, ITM2C, LEFTY1, SLC2A10, PLAAT4, OLFML2A, ZNF706, HEY1, TRIM29, C6orf62, MYO1B, CEACAM6, LHFPL6, PLLP, UBE2L6, F2RL1, CEBPB, AP2B1, DPEP1, RIN2, ZNHIT6, MUC2, S100A11,
SP110, KRT5, MAN1C1, KDM6A, GRB7, IVNS1ABP, PLXNA1, HSPA12A, PTP4A1, MINK1, SATB2, WASL, KRT20, ITCH, ARHGEF2, PSEN1, SLC20A1, BASP1, TSPAN7, BBX, MUC4, RCBTB2, SGK1, SELE, ACP5,
CRISPLD2, PTHLH, BCL2A1, BCAS1, SGCE, NAB1, ABCA1, ATXN1, SNAPC1, KLF4, KLK6, LGALS3, IL1A, CEACAM7, S100B, TSPAN1, ACKR3, MVP, MMP8, TAP1, OPTN, NAT1, CAB39, GCNT3, C3AR1

Decreased expression (248):
RPS4Y1, SSBP2, HOPX, IMPA2, KDM5D, EIF1AY, CHI3L1, MAP7, DNAJA3, TMSB15A, KIF20A, BIRC5, COL4A3, SPINK2, AURKB, NUSAP1, SCGB1D2, GPX3, MBOAT7, GAL, TACC3, SFTPA2, LDOC1, SFTPC, P4HB,
ASF1B, PRC1, TK1, CCNA2, HPGD, LMNB2, RAB25, CYB5A, GSTT1, DLGAP5, C4BPA, GTSE1, REEP1, MB, DHCR7, DDX3Y, MYBL2, CNPY3, POLE2, PAFAH1B3, CLU, PON3, MCM5, PCLAF, SUV39H1,
TOP2A, PPP1R3C, STMN1, FASN, NRGN, OIP5, CDC20, APOA2, ASPM, PDZK1, ACTC1, SFTPD, LIG1, H2AX, KIF18B, CCL19, HMGB2, HSPB8, RAPSN, LMO3, SERPIND1, E2F8, CGA, PSMC3, APOA1,
EEF1A2, AKAP7, MCM2, RBPMS, MYL2, NFATC3, FGG, NMU, NCAPD3, ZBTB20, TTR, ESPL1, CEP55, EPHX3, SFTPB, POLR2E, SLC19A1, CCNB2, TRIM28, AKR7A2, NT5DC2, FOXM1, SLC37A4, ANP32E, NHERF1,
RPS5, SPC25, MRPL12, TMEM45A, COQ8A, OLFM1, MAP3K5, PMF1, TTK, TSPAN13, AMDHD2, KIF11, EHHADH, POLR2L, ABCB4, SNRPA, ORC1, CDS1, PLK1, TTN, TNNT1, LBR, ENO1, LMNB1, SIRT3,
PPL, TCF4, RANBP1, TNNC1, CDCA3, CDK1, TROAP, MTARC1, DSG1, CENPF, P3H2, HPN, CCNF, ILK, FHL1, PRPF31, USP9Y, TNNI2, NEIL3, ACTA1, FOLR1, CD40, SNRPB, CENPE, CENPM,
MYL1, RPL10, PHACTR2, NPY, HPF1, BCL11A, SLC25A6, FOCAD, HSDL2, LIMCH1, CRLF1, PAN2, TPSAB1, NNMT, CIT, FIS1, SNRNP25, ELN, GINS2, SORBS2, POLD1, UBE2C, CDT1, ECHDC3, GAMT,
CXCL9, VPREB3, NSD2, APMAP, APOC3, ACAD8, SHMT1, INSIG1, PIMREG, CST6, MCM10, EXPH5, MRPL23, SOX11, TSEN34, SKIC2, FEN1, LSM4, TUBA3D, GRB14, SCGB2A1, HBB, SLC5A6, CA9, MYBPC1,
KLHL41, AMH, ATP8A1, PAK4, KIF4A, NCAPH, NMT2, DLK1, TLCD3A, POLA2, MAD2L1, IDH2, BSPRY, FARP1, CD52, HACL2, SLN, APOB, WRAP53, KLHDC3, ARFGAP2, TIMELESS, CKM, SLC29A1, AHSG,
NPR3, OAZ1, PSRC1, POLD2, CHAF1A, MYBL1, DEAF1, BAD, USP13, PSIP1, TLE2, ABCA3, PGC, ZNF750, MAOB, ENPP2, RXRA, SLC27A5, FABP7, DHCR24, GLB1L2, TYMS, PACSIN3

Set: EIF4A1
eukaryotic translation initiation factor 4A1.  (NCBI Entrez Gene Database, 1973)
Link: https://ncbi.nlm.nih.gov/gene/1973
